# CRCGN010_HEPG2_24H:D12

Organism: Homo sapiens
Source: Harmonizome dataset Carcinogenome Chemical Perturbation Carcinogenicity Signatures
Set type: small molecule perturbation
Association: gene-small molecule perturbation associations by differential expression of gene following small molecule perturbation
Measurement: gene expression by L1000 assay

n-nitrosodiethanolamine 1.23 um perturbation at 24 h in HEPG2 (Carcinogenome)

Increased expression (32):
CIAO3 STIMATE UBQLN2 PPARG AMDHD2 CXCR4 E2F2 ADGRE5 EVL IDE NR3C1 GSTZ1 DENND2D PLSCR1 CCL2 SRC ETS1 HSPA1A SLC27A3 LPAR2 CEMIP2 GATA2 LCN2 GTPBP6 NADSYN1
CXCL2 STXBP2 RAB31 NUDT18 NUDT15 FBXW7 CD1C

Decreased expression (44):
- HSD17B11 (hydroxysteroid 17-beta dehydrogenase 11)
- MRPS2 (mitochondrial ribosomal protein S2)
- TLR4 (toll like receptor 4)
- TSPAN4 (tetraspanin 4)
- CCDC86 (coiled-coil domain containing 86)
- ABL1 (ABL proto-oncogene 1, non-receptor tyrosine kinase)
- HERPUD1 (homocysteine inducible ER protein with ubiquitin like domain 1)
- ITFG1 (integrin alpha FG-GAP repeat containing 1)
- DHRS7 (dehydrogenase/reductase 7)
- PCNA (proliferating cell nuclear antigen)
- ST6GALNAC2 (ST6 N-acetylgalactosaminide alpha-2,6-sialyltransferase 2)
- SLC35F2 (solute carrier family 35 member F2)
- PCK2 (phosphoenolpyruvate carboxykinase 2, mitochondrial)
- SNX11 (sorting nexin 11)
- DNAJA3 (DnaJ heat shock protein family (Hsp40) member A3)
- HMGCS1 (3-hydroxy-3-methylglutaryl-CoA synthase 1)
- GNAS (GNAS complex locus)
- PPP2R5E (protein phosphatase 2 regulatory subunit B'epsilon)
- HMG20B (high mobility group 20B)
- FGFR4 (fibroblast growth factor receptor 4)
- RBM34 (RNA binding motif protein 34)
- CST5 (cystatin D)
- MAPK13 (mitogen-activated protein kinase 13)
- RHOBTB2 (Rho related BTB domain containing 2)
- PLA2G15 (phospholipase A2 group XV)
- FAT1 (FAT atypical cadherin 1)
- MAP4K4 (mitogen-activated protein kinase kinase kinase kinase 4)
- PLCB4 (phospholipase C beta 4)
- CPPED1 (calcineurin like phosphoesterase domain containing 1)
- PEA15 (proliferation and apoptosis adaptor protein 15)
- MFGE8 (milk fat globule EGF and factor V/VIII domain containing)
- SCCPDH (saccharopine dehydrogenase (putative))
- DDX3Y (DEAD-box helicase 3 Y-linked)
- STAT1 (signal transducer and activator of transcription 1)
- PPOX (protoporphyrinogen oxidase)
- KIAA0319L (KIAA0319 like)
- MAST4 (microtubule associated serine/threonine kinase family member 4)
- GALNT14 (polypeptide N-acetylgalactosaminyltransferase 14)
- TMT1A (thiol methyltransferase 1A)
- TP53BP2 (tumor protein p53 binding protein 2)
- CLDN16 (claudin 16)
- SH2B2 (SH2B adaptor protein 2)
- VPS4A (vacuolar protein sorting 4 homolog A)
- CPNE3 (copine 3)
